Genes Up-Regulated In The Astrocytes Of R6/2 Mice Vs WT At 2 Month Old GSE124846
Mus musculus, Enrichr library HDSigDB Mouse 2021

Study: GSE124846
Set type: gene signatures collected for Huntington's disease research
Resource: https://www.hdinhd.org/

Genes (716):
Zdhhc24, Gart, Appbp2, Ext1, Slc19a3, Akap13, Tmem144, Thbs1, Pik3cg, Gucy2f, Clba1, Farsa, Pcsk7, Reck, Wdr25, Pcsk1, Usp4, Lama5, Oxsr1, Slc25a18, Crb2, Fancf, Nhlrc3, Zic2, Col5a2,
Xpnpep3, Cog6, Cracr2b, H3c15, Nron, Ephb2, Fam234a, Ciapin1, Bscl2, Clasp2, Srprb, Thada, Ern1, Pbxip1, Has1, Cul4a, Arvcf, Capn6, Tert, Anapc7, Tmem80, Mri1, Aass, Wdr35, Nynrin,
Rint1, Ccdc87, Ric1, Nfyb, Mtm1, Syne2, Fzd1, Iqgap1, Col1a2, Cavin1, Pcdh19, Cped1, Tctn2, Ppp6r3, Atg16l2, Tnfaip8, Acp2, Atp13a5, Cdkn1c, Tbl3, Ubiad1, Suds3, Nes, Mecr, Clec5a,
Aamp, Iars2, Abcb4, Suclg2, Prpf18, Irx5, Acacb, Pter, Rmrp, Mgll, Slc4a3, Gprasp2, Dchs1, Ruvbl2, Rusf1, Acot1, Sin3b, Col22a1, Myt1, Lrrc41, A4galt, Ano10, Tia1, Pygb, Mpdz,
Sec61a2, Faah, Col11a1, Echdc2, Dgat1, Tmc3, Flnb, Tsc22d2, Skap2, Irf2bp1, Gna15, Macroh2a2, Zkscan3, Ddx28, Fxyd6, Wtip, Ift140, Glb1, Asl, Jtb, Slc4a7, Abca9, Cdc25a, Abcg2, Ppp1r3f,
Osbpl5, Nfkb1, Nfya, Arl5c, Pask, Wdr90, Disp3, Manba, Ccnl2, Gprin2, Scarf2, Nkpd1, Efemp2, Dnah9, Ckap4, Dmrta2, Sox2, Intu, Marveld1, Fbxo2, Lpin2, Elp2, Fbxl12, Pygl, Tpx2,
Tbxa2r, Chdh, Ttc34, Copb1, Gapvd1, Epm2a, Srebf1, Leng8, Syde2, H2bc6, Tmem183a, Fbln2, Rbm19, Pak4, Fam174b, Nup205, Rskr, Col4a3, Suv39h1, Asb6, Mcu, Qsox1, Trmt2b, Vit, Raf1,
Msrb2, Stk36, Bmp4, Wfikkn1, Sox3, Cfap44, Rdx, Pvr, Acad11, Ccdc71l, Brf2, Ints2, Gpd1l, Hes6, Dipk1c, Rtl8a, Exo5, Arl10, Thap11, Snhg8, L3mbtl3, Inhbb, Dkk3, Smco4, Samd11,
Eno4, Nbdy, Slc7a6, Tmem200c, Tmem161a, Brca1, Smo, Lrpap1, Mief2, Cfap54, Plxnc1, Ggcx, Scamp2, Kmt5b, Slc38a11, Cenpe, Lamb2, Cyp4x1, Sctr, Heg1, Med20, Btbd9, Nfrkb, Pdk1, Ptpn1,
Wdfy1, Itga3, Spg7, Marchf7, Flcn, Mrgbp, Sfxn1, Smchd1, Cast, Hook2, Abca1, Wnt5a, H2ac21, Lmnb1, Dock6, Firre, Pald1, Yars2, H3c6, Fam53c, Fkbp14, Faf1, Tmem9, Ncoa4, Prrc1,
Etfbkmt, Dnaja4, Vill, Mcm5, P3h1, Ptbp1, Cyfip1, C1ql3, Nudt21, Cd99l2, Cdk6, Mtmr1, Acsm5, Fkbp4, Cdh18, Nelfb, Zbtb45, Smad5, Man2c1, Erbb2, Kctd10, Tmed4, Btbd7, F5, Etfdh,
Ttc21a, Pgap4, Hbs1l, Hars2, Gper1, Kcnh8, Macroh2a1, Arhgef25, Cdca7l, Mib2, Lfng, Atp13a1, Cd200, Psmf1, Pld6, Ephb4, Cfap410, Chtf18, Rbsn, Foxred1, Nploc4, Racgap1, Amdhd2, Nphp1, Mccc2,
Letm1, Pias3, Agbl3, Npr2, Fgd3, Iba57, Chp2, Pts, Galns, Wdr81, Srsf1, Gmds, Gtpbp2, Gda, Pdha1, Flna, Slc16a11, Cep89, Crim1, Yju2, Wdr13, Pop7, Hadha, Vps37d, Rassf8,
Klhl14, Top2a, Sting1, Anapc5, Myl6, Leng9, Fgd2, Slc40a1, Fkbp9, Apmap, Gpaa1, Matn1, Nrn1, Dzip1l, Ccdc177, Ubxn11, Jmjd8, Emc1, Exosc2, Cmtr2, Nhlrc2, Tbc1d1, Cln3, Cemip2, Lime1,
Dancr, Man1b1, Prc1, Aar2, Qsox2, Sipa1l2, Notch1, Bcam, Cep152, Aldh1b1, Nif3l1, Ttn, Imp3, Cenpb, Tmem45a, Amz2, Ect2, Capn10, Polr3a, Tab1, Gprasp1, Chpf2, G6pc3, Ibtk, Ssh3,
Fam169a, H2bc15, Unc13b, Zkscan5, Cep164, Anxa1, Pank4, Tubgcp4, H2ac4, Epha3, Tmem201, Spint2, Atp6ap1, Ctu2, Nudcd1, Selenon, Ankdd1a, Nudt10, Prpsap1, Uba5, Golph3l, Zfyve27, Nipsnap2, Sec23b, Lrp2,
Rcor3, Ccdc13, Slc9d1, Pskh1, Fam219b, Ahi1, Prom1, Abcc3, Kyat3, Cfap298, Srl, Ift56, Cilp2, Cep192, Cdc23, Cnpy4, Gas1, Klhl35, Pstk, Flad1, Plppr2, Ltbp4, Luc7l, Cdca2, Zfta,
Slit2, Pigv, Dgke, Ormdl3, Alg9, Oat, Czib, Kif11, Foxf1, Miat, Dennd6b, Anapc1, Col12a1, Hrh1, Coxfa4l2, En2, Sox11, Ddx54, Sympk, Bckdhb, Ctxn2, Cbx8, Bmi1, Maoa, Wdr62,
Sord, Igfbpl1, H3c13, Rgs19, Psat1, Brinp3, Snx21, Foxred2, Tarbp1, Prkcq, Podxl2, Bbs1, Ppox, Prrg4, Dus3l, Scrn2, Tmem64, Macrod1, Alox12, Adgrv1, Selenoo, Cnot10, Dll4, Cd2bp2, Yipf2,
Tnpo2, Cox18, Rps12, Ostm1, Angptl4, Nfs1, Snhg20, Col9a3, Metap1d, Pla2g5, Lats2, Spc24, Slc44a5, Akr1a1, Pou4f1, Dhx37, Ildr2, Stag1, Nol11, Lrrc14, Lmnb2, Vps35l, Col9a2, Zfp30, Cpne3,
Tln1, Sinhcaf, Uba1, Tmem216, Csgalnact2, Nfxl1, Fbxo25, Arl4c, Htra2, Arhgef1, Amacr, Crebzf, Inha, Lman2, Rccd1, Poglut1, Fam181a, Zgpat, Osbpl11, Rnasel, Tmem101, Endov, Kdm5d, Bckdha, Fam199x,
Acadvl, Borcs6, Dsg2, Dock11, Adamts19, Ankrd45, Rcc1, Armcx6, Acp6, Foxc1, Mau2, Dnah6, Polr2a, mt-Atp6, Keap1, Celsr1, H2ac23, Pclaf, Bub1b, Hes1, Acaa2, Ogn, Fzd8, Klhl24, Ankfy1,
Lrfn4, Scrib, Pkd2, Pofut1, Mb21d2, Notch2, Asph, Tbc1d2b, Slc1a6, Msx1, Pmm2, Cbx2, Ivd, Mogs, Acox3, Crybb1, Cog7, Rnpep, Sft2d3, Mindy4, Mlc1, Glt8d1, Dpysl4, Nr2f1, Snrnp48,
Capn3, Chkb, Telo2, Axin1, Tigd5, Saxo4, Nudcd3, Wsb1, Col4a5, Spata1, Hdhd5, Dffb, Cacfd1, Exd2, Gpr107, Uap1l1, Bcl2l11, Tsen15, Gpr19, Anxa5, Smyd4, Tinagl1, Cldn14, Zfyve21, Clcc1,
Dgcr2, Mms22l, Jrk, Ten1, Slc30a5, Marcks, Ap5b1, Myl9, Cdkl2, Hgh1, Galnt16, Nqo1, Susd5, Fhl1, Fbxo22, Hsd17b4, Klc4, Mpi, Dnah11, Snx12, Ggnbp1, Slc22a6, Sec61a1, Pou6f2, Xpot,
Pcdh18, Dleu7, Slc22a5, St6galnac4, Kif7, Csnk1d, Tspan3, Efnb1, Dis3, H3c14, Pcyt1a, Abca7, Fahd2a, Tbc1d8b, Ppt2, Mapda, Wt1, Sppl3, Bend3, Ipo8, Eif2b5, Prpf4, Amotl2, Nup93, Mir17hg,
Gramd4, Pcif1, Ammecr1l, Tyk2, Amigo3, Igdcc4, Adap2, Rnaseh2c, Adck5, Ercc8, Strip1, Galk2, Vasp, Msh2, Polr3b, Il17rd, Znhit2, Ipcef1, Ccdc141, Arhgap18, Sfrp1, Smarcb1, Cks1b, Actrt3, Cdc45,
Myo1c, Hap1, Tm9sf3, Lrrn3, Trim68, Ece2, Plag1, Xpo5, Gjc1, Srsf6, Emb, Wdtc1, Caskin2, Cnnm3, Gstt1, Olfm3, Stoml1, Trip6, Sumf1, Txndc15, Gcsh, Ctsl, Nagk, Kif9, Cysltr1,
Aldh18a1, Yap1, Aars2, Cul7, Prob1, Vps51, Tor1b, Hmgcs2, Ngrn, Abt1, Hdac1, Dhtkd1, Tfdp1, Dgcr8, H2ac13, Fbxw8
